ITM2A
Homo sapiens, Harmonizome dataset LINCS L1000 CMAP CRISPR Knockout Consensus Signatures

integral membrane protein 2A. This gene encodes a type II membrane protein that belongs to the ITM2 family. Studies in mouse suggest that it may be involved in osteo- and chondrogenic differentiation. Alternatively spliced transcript variants encoding different isoforms have been found for this gene. [provided by RefSeq, Jan 2010] (NCBI Entrez Gene Database, 9452)

Link: https://ncbi.nlm.nih.gov/gene/9452
Set type: gene perturbation
Association: gene-gene associations by differential expression of gene A following perturbation of gene B
Measurement: gene expression by L1000 assay

Increased expression (248):
MAP7, ATP6V1D, KYNU, SSBP2, COL15A1, IFI27, TGM2, KDM5D, CEACAM6, S100P, VLDLR, COG7, CHN1, MAGEA3, EIF1AY, STAT1, TSC22D1, S100A12, ANXA3, KANK2, IRS2, GALNT7, BST2, QPCT, IFI6,
CXCL13, YBX3, PROM1, CXCL10, STXBP2, RPS4Y1, HSPB8, NFATC3, CST6, H2BC5, CXCL11, EPCAM, CSTA, IFI44L, XK, MAGEB2, GPATCH8, CRISP3, CDH3, RRAGA, HSPA4L, IRS1, CD34, TARS1, CHKB,
COPA, FGF13, TCIM, HERC5, COG5, TNFAIP2, TAP1, HECA, DNAJA1, HTATIP2, ACP3, USP18, CD55, ERMP1, CITED2, S100A9, DUSP5, ODC1, MEIS1, TFAP2C, PLA1A, MAP3K5, KCNK3, TACSTD2, ESRP1,
ALDH5A1, OSR2, CCNB2, GZMA, CDIPT, ATF7IP, SLC24A3, CCL5, CYP4B1, KLK2, DNAJA3, MOCOS, ERBB3, GREB1, WARS1, CAV2, LBH, SERPINE2, CLGN, UBR4, OAS1, WT1, MAF, SIDT2, PAEP,
FNBP1, HSPH1, CSRP2, KRT18, DUSP10, TMPRSS2, NOTCH2, PTCH1, NAB1, KRT7, ATF3, PODXL, CYP24A1, ST13, TXNL4B, BTN3A2, CCT3, CTSA, HERC6, TGFBI, ALCAM, ANOS1, ENSA, NUDT9, MLPH,
PLPP2, ALDH1A2, GNA11, COL4A6, JARID2, SPAG1, SRD5A1, H2AC8, DIO2, CD46, CXCL9, PFKP, H2BC9, KMO, MARF1, TTC17, WDR26, H2BC21, ZNF185, NUP58, HBB, OAS3, ANKS1A, ARNT2, NR0B1,
COL4A5, MAPK1, RALB, HSPA4, HECTD4, ADAM10, AHSA1, SNX13, TUG1, RIGI, ATP6V1E1, ZNF394, MICAL2, HOPX, ORC1, STAP2, GDE1, MBOAT7, RAB25, NKX3-1, GDI2, NDNF, TPR, SIAH2, VCP,
FZD5, APOL1, PLSCR3, FXYD3, CAV1, ADO, NR3C1, GLRX, EHF, MAGEA12, SERPINB4, KLK3, ADAR, ATP5F1B, CD40, MYCN, TRIM16, RBM38, KDM3A, CAPRIN1, NVL, LTF, BAZ2B, SIK1, IGF2BP3,
SSX1, PRAME, PNN, CCT4, DDX3Y, GAPDH, RNF10, FOSB, GTF3C4, PSPC1, ZNF267, MALL, PIP, CLDN1, CHPT1, LUC7L3, EIF2AK2, C1orf116, COCH, PDAP1, FYCO1, IDO1, STAM, KLHDC10, SETD5,
ARAP2, GZMB, IFIH1, MIOS, USP15, WWC3, STOM, CST1, SERPINB3, RCHY1, GCLC, SBNO1, GRHL2, ACBD3, ZSCAN31, SCGB1A1, INPP5A, MX1, FTH1, BDNF, PRSS21, SPON2, STX6

Decreased expression (250):
CXCL14 PITX3 FCGBP MT1E THBS1 THBS2 GNAS SPINK1 CXCL12 SMC1A AOC1 CLCA1 FST HTRA1 POLR2D MMP1 E2F2 PLS3 LRRC17 ADH1B RNF128 OLFM4 ANPEP MEN1 DOK5
IL17RB SPINK4 BEX1 POSTN FABP7 MT1X TNC BGN MT1F CA12 MT1H DKK3 SAMSN1 FABP1 MT1HL1 THBS4 LGALS4 ACAA2 DEFA5 TMEM176A MUC2 CFI ALB SERPINA1 PAK1
F3 SYT11 SNX7 TIMP3 PCP4 REG1B AURKB TFF1 PDZK1 GAP43 NOTCH1 RGS4 ZG16 TFF3 ZNF91 JAG1 AREG DKK1 S100A10 CLNS1A COLEC12 ARSL ERLIN2 CTSD KRT5
REG1A CEMIP PRPF4 PRKCA FGFBP1 CEACAM7 LCP1 ASPN GPX2 ADORA2B SCG5 FOXG1 LEFTY1 ACAT2 ARID4A PCOLCE WDR7 TAGLN3 GALNT6 KCNJ16 SOX9 KRT20 PLPBP EMP1 LSP1
PCSK1N F2RL1 PLN MFAP5 DEFA6 PLLP DACH1 TM4SF1 ALDH1A1 COL6A3 XYLT1 HSD17B2 FHL1 ARL4C FEZ1 KRT14 MXRA5 CHI3L1 PDGFRA PBLD GATM ZIC1 PFN2 TFPI2 CXADR
SORBS3 GSPT2 CXCR4 SH3BGRL3 LSM5 DPP4 AK5 TMEM176B CRYBG1 SCN3A SIRT3 SMAGP DUOX2 DYRK4 ADD3 PTK2B MOXD1 NR2F6 XIC MEOX2 PEG10 SUPV3L1 A2M JCHAIN RNASE1
DNASE1L3 ABCA8 ZFP36L2 SNAI2 FRZB IGFBP5 ARHGDIB SUGCT ITGBL1 HSPA13 PTPRN2 EVI2A HOXC10 ABHD6 PNMA2 C1RL UGT2B17 PPP1R13B TIMM22 PDGFD REG3A PECR PDCD4 SERPINB5 TMT1A
ABHD14A AKAP8 ARMCX1 CD9 GNAI1 ESR1 MT2A PI3 MDK IKBKE FBXO2 PRKDC COPZ2 AGT ATP6V0E2 C1orf54 PLIN1 GGH RBM3 UCHL1 PCSK1 CEL F2R NTS ARMCX2
ZNF43 DPEP1 FCGRT KIF1A BAMBI PAPSS2 ADIPOQ CEBPD DCXR SYNE3 GCG ABCC3 CCNI FABP5 EPS8L3 GMFG ASPA PTN SYNDIG1 RBBP8 APOH ANGPTL2 LPAR1 BMP7 PPIB
CYTIP SEL1L3 EFNB3 TM6SF1 GEM ISYNA1 STMN2 ERCC1 PSMB3 CNOT7 STAB1 SLC35G2 SLC22A17 TYRP1 TOX CDO1 PKIA DSG3 ATP1B2 ANG SRPX EDNRB C3 PAH NDRG4
